# GSE241036 0 V 2 ETHANOL MOUSE

Organism: Mus musculus
Source: Enrichr library RummaGEO DrugPerturbations 2025
Set type: genes differentially expressed after treatment with a drug or compound
Resource: https://rummageo.com/

Down-regulated or lower (8):
- Adcy1 (adenylate cyclase 1)
- Aen (apoptosis enhancing nuclease)
- Arsb (arylsulfatase B)
- Eps8l1 (EPS8 signaling adaptor L1)
- Exoc4 (exocyst complex component 4)
- Gbe1 (1,4-alpha-glucan branching enzyme 1)
- Tbc1d31 (TBC1 domain family, member 31)
- Traf3 (TNF receptor-associated factor 3)

Study: GSE241036
